MAX
Homo sapiens, Harmonizome dataset LINCS L1000 CMAP CRISPR Knockout Consensus Signatures

MYC associated factor X. The protein encoded by this gene is a member of the basic helix-loop-helix leucine zipper (bHLHZ) family of transcription factors. It is able to form homodimers and heterodimers with other family members, which include Mad, Mxi1 and Myc. Myc is an oncoprotein implicated in cell proliferation, differentiation and apoptosis. The homodimers and heterodimers compete for a common DNA target site (the E box) and rearrangement among these dimer forms provides a complex system of transcriptional regulation. Mutations of this gene have been reported to be associated with hereditary pheochromocytoma. A pseudogene of this gene is located on the long arm of chromosome 7. Alternative splicing results in multiple transcript variants. [provided by RefSeq, Aug 2012] (NCBI Entrez Gene Database, 4149)

Link: https://ncbi.nlm.nih.gov/gene/4149
Set type: gene perturbation
Association: gene-gene associations by differential expression of gene A following perturbation of gene B
Measurement: gene expression by L1000 assay

Increased expression (250):
SSBP2, HS2ST1, RPS4Y1, RPA3, FGFR3, TMEM158, ANPEP, POLE2, DCK, RRAGA, INSIG1, SLC37A4, SSX2IP, TSPAN7, EIF1AY, PLEKHF2, ITGB3BP, MLF1, LSM2, NQO1, AMD1, CDC42EP3, SERPINE2, DCXR, GUCY1B1,
TMEM38B, DLEU1, CHKB, SELENOP, CDCA4, CD9, RLIG1, TMT1A, GSTO1, ITGAE, TMEM14B, NUCKS1, DPYD, AKR7A2, NSL1, COPS7A, ZFP36L1, ENO2, CCNA2, CD320, CEP15, GNAO1, CDC7, CNN3, DLGAP5,
TRMT5, BIRC5, CCNF, SLC3A1, SNCA, TXNDC9, NREP, CDK1, HBB, CYP1B1, GINS2, PRIM1, ARL3, EFHC2, MAD2L1, ALDH6A1, PPP1R3C, SMYD3, ZCCHC10, PAK1IP1, PPP3CB, NTS, CA12, NRGN, CDC20,
C11orf71, ADK, EPHX1, NEK2, KDM5D, LTF, NVL, EIF4E, CDKN1B, ZNF226, TEX30, ACAT2, EAPP, DPM3, PRKD3, GRIA2, SPRED2, GARS1, CRYM, GCA, NTAQ1, LBR, IFT46, RNF5, ZBED8,
SCG5, ATF1, PCP4, ELOVL6, BPHL, COPS4, DSCC1, CCNB2, SLC15A2, HMGCR, IRX5, NMU, NR2F1, ZNF329, TDO2, PRDX4, DLK1, TIPRL, NEIL3, HPF1, MSMO1, MAL, TRAPPC4, NIPSNAP2, VCAM1,
POLB, GRAMD1C, EVI2A, HTRA1, STMN1, ZNF606, THY1, RNASEH2A, PSPH, CR2, TMEM106C, CRLF1, PRKACB, VDAC3, CTBS, ZBTB18, RNASE6, HMGB3, PECR, PSD3, NPM3, GMNN, ESD, PTP4A2, ADORA2B,
AKR1C3, PIMREG, P4HA1, FCGR2B, HADHA, USP1, CPE, ADI1, GLO1, SDHAF3, SLC25A15, LPAR1, RAB13, METRN, SUB1, GAMT, RNF144A, ECI2, MAOA, HMGN4, TCEAL1, PFN2, AGPAT5, SLC2A4RG, UAP1,
PHTF2, SOCS5, PEX2, IPO13, MED7, APOO, SETMAR, LRRC17, IMPA2, SNU13, BMI1, GINS1, COMMD8, RAPSN, THAP12, DHFR, CDC42, FBXO3, IDH2, GEMIN2, AURKA, NPY, ENC1, AKAP7, PRUNE1,
ACTL6A, RPS5, PLGRKT, SUMO3, SIVA1, NDUFB6, AQP3, CRIP2, GPM6A, DEPTOR, FABP1, PTMS, SELENOW, NAT1, COA3, SIRT5, CAPZA2, RPRD1A, MOCS2, ABCC4, PSMA2, CD52, CYP2A6, B3GNT1, SNRNP25,
HMGB2, CTSK, GCK, BNIP3, MPC2, NME5, CYBRD1, NPC2, FAR2, ASF1A, MAT2B, YEATS4, IDI1, SELENOF, PPP2R3C, UBE2C, APOBEC3G, EIF3L, HMMR, TMEM106B, GCAT, HOXB2, H2AX, RPA2, KIF15

Decreased expression (249):
IFI27, CHAC1, FABP4, HSPB8, GOLGA8A, MVP, ISG15, XIC, ANXA3, HSPA1A, AREG, IL32, CD55, CXCL8, MX1, PLAAT3, ASS1, ATF3, ABLIM1, TNFSF10, CLTB, KLK10, CDKN1A, AKAP8, FHL2,
CST1, FOSB, AMDHD2, EPHA2, CCN2, FILIP1L, SERPINB5, MIR22HG, KLF6, HMOX1, SLC6A14, TENT5A, DKK1, TFF1, AKAP12, MCM2, MYOF, GOLGA8H, STC2, PKD1P1, MACF1, FIS1, RGCC, IRS2, RASSF2,
KLF4, PCSK5, CXCL5, FNDC3B, NPIPB3, AMOTL2, RAB11FIP1, EPB41L3, PDZK1IP1, RBMS1, SGK1, S100A10, COG7, SLC12A2, GSN, NR4A2, JAK1, KRT7, POLDIP2, FAM50A, MGLL, PILRB, CDIPT, TRIM22, CFD,
ZKSCAN1, RABEP2, SPRR2B, TAP1, RGS5, CEBPB, NPIPA1, HECA, PPP1R15A, LGALS3BP, TM4SF1, TCN1, PXDN, TAGLN, IFIT3, PRSS23, EGR1, LAMB3, TUFT1, ZYX, ALDH1A1, CRYAB, ITSN2, CEMIP2, RND3,
SLC7A11, TSC22D2, GOLGB1, STAT1, CUX1, BMP2, SAMD9, IGF2R, TNFRSF10B, WARS1, DOCK9, MFAP5, NEAT1, INSR, SIRPA, PTPRE, RFTN1, CXCL2, H2BC12, LAMC2, STX16, HLA-B, PARP12, ISG20, LAMA3,
MCL1, DDX21, KRT23, PNISR, ARL14, S100A7, PLOD3, DNAJB2, RELB, CAV2, OXTR, TNNC1, GAPDH, IFI6, MBNL2, SERPINB1, DNAJC2, ACADVL, PPFIA1, GLA, TNFAIP3, EZR, RPL10, MTUS1, FSTL3,
GAB2, OAS1, INHBB, TFF2, S100P, PSCA, SCGB2A2, KRT17, NR4A1, LY6D, TGM2, SIK1, OSBPL2, PI3, TSPAN8, FNBP4, STAT6, KLK11, ZC3HAV1, SERPINB4, CD93, COL15A1, ZFP36, GREM1, IL1R2,
MAPKAPK2, TNFRSF21, C1S, MYRF, CTSA, KRT14, TRIM29, DEFB4A, ADAMTS5, JUNB, TBX3, EGR2, ASXL2, OAS3, PALLD, DUSP5, HBEGF, TMCC1, OFD1, JMJD1C, CDV3, CRCT1, ASNS, RHOF, S100A11,
NCOA3, LAMA2, RBM26, PMAIP1, CARD10, HTATIP2, VPS4B, PIM1, FGF9, IFNGR1, JMJD6, GCNT3, ACTG2, RUNX1, SPINT1, SPINK1, SERPINB2, RREB1, ODAM, SLC31A2, ZC3H12A, MTF2, XAF1, ZFAND5, NFKBIA,
MYC, SLPI, DST, MITF, PLXNA1, SPATS2L, KLC1, ZNF160, DSG3, ZNF394, TAOK3, NR4A3, LRRFIP1, KLK5, NT5C2, AP3D1, BID, RABAC1, FN1, DDX3X, IFIT1, KRT18, EIF6, NRCAM
